Gene set: NFPS
Species: Homo sapiens
Database: Harmonizome dataset DeepCoverMOA Drug Mechanisms of Action
Link: https://pubchem.ncbi.nlm.nih.gov/compound/5311283
Set type: drug perturbation
Association: gene-small molecule associations by differential expression of gene following small molecule perturbation
Measurement: protein expression by mass spectrometry

High expression (98):
- FDFT1 (farnesyl-diphosphate farnesyltransferase 1)
- PAQR7 (progestin and adipoQ receptor family member 7)
- MT-ND4 (mitochondrially encoded NADH dehydrogenase 4)
- TMEM9B (TMEM9 domain family member B)
- SMIM19 (small integral membrane protein 19)
- ANTKMT (adenine nucleotide translocase lysine methyltransferase)
- RCHY1 (ring finger and CHY zinc finger domain containing 1)
- KCTD17 (potassium channel tetramerization domain containing 17)
- ZNF341 (zinc finger protein 341)
- MAP3K11 (mitogen-activated protein kinase kinase kinase 11)
- SH3RF2 (SH3 domain containing ring finger 2)
- PLK2 (polo like kinase 2)
- ZNF776 (zinc finger protein 776)
- AMD1 (adenosylmethionine decarboxylase 1)
- RPP21 (ribonuclease P subunit p21)
- SDCCAG8 (SHH signaling and ciliogenesis regulator SDCCAG8)
- GVINP1 (GTPase, very large interferon inducible pseudogene 1)
- CASZ1 (castor zinc finger 1)
- ZNF551 (zinc finger protein 551)
- ARSK (arylsulfatase family member K)
- NPRL2 (NPR2 like, GATOR1 complex subunit)
- ABAT (4-aminobutyrate aminotransferase)
- MUS81 (MUS81 structure-specific endonuclease subunit)
- ZNF691 (zinc finger protein 691)
- ISL2 (ISL LIM homeobox 2)
- TIGD5 (tigger transposable element derived 5)
- ZNF304 (zinc finger protein 304)
- MTERF1 (mitochondrial transcription termination factor 1)
- C2CD3 (C2 domain containing 3 centriole elongation regulator)
- NOLC1 (nucleolar and coiled-body phosphoprotein 1)
- ZNF646 (zinc finger protein 646)
- SUPT4H1 (SPT4 homolog, DSIF elongation factor subunit)
- BBS9 (Bardet-Biedl syndrome 9)
- MACIR (macrophage immunometabolism regulator)
- SGMS2 (sphingomyelin synthase 2)
- HOXA10 (homeobox A10)
- TNXB (tenascin XB)
- CRYBG2 (crystallin beta-gamma domain containing 2)
- CBX7 (chromobox 7)
- ONECUT3 (one cut homeobox 3)
- ABHD18 (abhydrolase domain containing 18)
- EEF1A1 (eukaryotic translation elongation factor 1 alpha 1)
- HES1 (hes family bHLH transcription factor 1)
- SRD5A3 (steroid 5 alpha-reductase 3)
- CDKN3 (cyclin dependent kinase inhibitor 3)
- MYORG (myogenesis regulating glycosidase)
- EME1 (essential meiotic structure-specific endonuclease 1)
- ABHD3 (abhydrolase domain containing 3, phospholipase)
- FBXW4 (F-box and WD repeat domain containing 4)
- ABCC3 (ATP binding cassette subfamily C member 3)
- LMLN (leishmanolysin like peptidase)
- TRMT2B (tRNA methyltransferase 2B)
- SLC9A1 (solute carrier family 9 member A1)
- H1-6 (H1.6 linker histone, cluster member)
- FSTL1 (follistatin like 1)
- HIVEP2 (HIVEP zinc finger 2)
- LRIG3 (leucine rich repeats and immunoglobulin like domains 3)
- USP30 (ubiquitin specific peptidase 30)
- ARID5B (AT-rich interaction domain 5B)
- ZSCAN20 (zinc finger and SCAN domain containing 20)
- FOSB (FosB proto-oncogene, AP-1 transcription factor subunit)
- GAS2L1 (growth arrest specific 2 like 1)
- TBC1D30 (TBC1 domain family member 30)
- CCDC14 (coiled-coil domain containing 14)
- MRPS12 (mitochondrial ribosomal protein S12)
- HOXA9 (homeobox A9)
- EMC10 (ER membrane protein complex subunit 10)
- PDSS1 (decaprenyl diphosphate synthase subunit 1)
- H2BC26 (H2B clustered histone 26)
- MCOLN3 (mucolipin TRP cation channel 3)
- CD55 (CD55 molecule (Cromer blood group))
- DMWD (DM1 locus, WD repeat containing)
- SHC4 (SHC adaptor protein 4)
- CKM (creatine kinase, M-type)
- FOXC1 (forkhead box C1)
- CYBRD1 (cytochrome b reductase 1)
- PARP16 (poly(ADP-ribose) polymerase family member 16)
- RTN1 (reticulon 1)
- TFAP4 (transcription factor AP-4)
- CDPF1 (cysteine rich DPF motif domain containing 1)
- CCDC77 (coiled-coil domain containing 77)
- TMEM39A (transmembrane protein 39A)
- LSM10 (LSM10, U7 small nuclear RNA associated)
- TMCO4 (transmembrane and coiled-coil domains 4)
- CLCN2 (chloride voltage-gated channel 2)
- ITGB3BP (integrin subunit beta 3 binding protein)
- FARP2 (FERM, ARH/RhoGEF and pleckstrin domain protein 2)
- BRMS1L (BRMS1 like transcriptional repressor)
- DIRAS1 (DIRAS family GTPase 1)
- GON7 (GON7 subunit of KEOPS complex)
- HBA1 (hemoglobin subunit alpha 1)
- GTF3A (general transcription factor IIIA)
- PLCD1 (phospholipase C delta 1)
- GEMIN6 (gem nuclear organelle associated protein 6)
- ACTR3B (actin related protein 3B)
- PABIR1 (PP2A Aalpha (PPP2R1A) and B55A (PPP2R2A) interacting phosphatase regulator 1)
- ING2 (inhibitor of growth family member 2)
- SP1 (Sp1 transcription factor)

Low expression (100):
NEB, GCH1, ATXN7L3, GRAMD2B, SEMA4G, CSNK1G3, FNIP1, HSPA14, TYSND1, MALSU1, TEN1, CHSY3, FYRD1, ATF3, PCSK9, ASAP3, HSBP1, PRSS8, TMEM94, LSM5, SKIL, EPG5, BHLHE40, ERC2, LACC1,
PBX3, BCL6, PDE3B, SPATA2, RNF145, SET, FIZ1, LARP6, PLEKHG2, EGR1, ALDH1A1, UNKL, TLCD4, ABCD1, ZNF263, NFKBIE, ZCCHC10, ATF6B, TSPAN3, GKAP1, SLC41A2, EPHA1, TYRO3, KLHL25, TMEM39B,
JRK, CFAP410, MROH6, CLASP1, PARP3, SLC38A12, VASN, CTNNAL1, LENG9, PIGA, PIP, ZFYVE28, OGG1, CROCC2, LDB1, JPT1, SGSM1, OTUB2, CETN1, B3GNT3, MYOM2, PLSCR3, TGFB1I1, CRTC1, P3H4,
ANKRD26, RCAN3, RETREG2, LPIN1, LRP5, ZRANB1, SH2D5, BLOC1S2, DEPDC1, NR1D2, DDX60L, VMA22, LRP4, CLASP2, ZBTB6, DPY19L4, DYNC2I1, TMEM98, ABCA3, CYB5A, NDRG2, AUNIP, HIKESHI, MLYCD, AIRIM
